# AB-25-XU75_10uM

Organism: Homo sapiens
Source: Harmonizome dataset NIBR DRUG-seq U2OS MoA Box Gene Expression Profiles
Set type: drug perturbation
Association: gene-drug perturbation associations by differential expression of gene following drug perturbation
Measurement: gene expression by RNA-seq

Dose=10uM, 5-(dimethylamino)-N-(3,4-dimethyl-5-isoxazolyl)-1-naphthalenesulfonamide, Endothelin ETA Receptor Antagonists;EDNRA antagonist targeting EDNRA (Novartis, 122272)

Increased expression (222):
MMP9, KISS1, TIMP1, ATP6V0B, TGM2, HMGA1, MT2A, ID3, RPLP2, SAA2, HRNR, SELENOM, NME1, MFSD2B, RRP7A, ITGB5, IL32, PSMD2, TNIP1, RANGAP1, AMPD2, LINC02762, EFHD2, CCNI, MVP,
CD59, RPL31, PLAUR, ETV4, ITPA, CD63, SYTL3, ARPC1B, IFITM3, IL34, PFN1, RPL18A, FAU, TMEM208, HDAC5, TM4SF1, ZNRD2, TMEM205, TSPO, SSR3, EIF3C, GUK1, FN1, GADD45GIP1, CIB1,
CSF2, RPS5, SEMA7A, TMEM132A, SPHK1, GSTO1, SERPINA1, EIF3G, LAMC2, SRMS, RPS28, BOP1, UBC, SCG5, RSL1D1, SSR4, RHOG, LGALS1, SPCS1, IL4I1, TSPAN4, CTSB, RUVBL2, AUP1, UBA52,
MRPL41, SLC25A37, RPL35, MFSD12, RPS15, KIFC3, FXYD5, FOSL1, ADGRE1, SHC1, CDC20, HGS, SDC4, ABHD14A-ACY1, TPM2, TNFRSF12A, BIK, SPNS1, DDX41, AP2S1, CTSS, PLEC, HLA-E, IFRD2, IL18,
NDUFA13, SDF2L1, ATP5MC1, ARHGAP22, MICOS13, ELOB, RPL37A, ARPC4-TTLL3, TRMT61A, TMEM109, SNU13, PLPP2, AADAC, FAM174C, ITGA3, CCND3, SLAMF9, NDUFS7, CSNK1E, UQCR11, DNMBP, EIF4EBP1, ASL, TIMM17B, NNMT,
UBB, ABHD14B, DPM3, MYL2, TUFM, FKBP1A, GALE, TTC9B, PHC2, SLC52A2, SMAGP, RHOC, S100A9, EIF5AL1, KCNMA1, SNRPB, PTGES3L-AARSD1, SEC61A1, PLAU, KCTD11, WDR46, PPP1R15A, GPR176, LTB, C8orf33,
AGTRAP, ALPL, RPS21, NDUFA11, EDF1, EHBP1L1, PQBP1, IFITM2, C12orf57, VPS28, CLEC11A, SLC3A2, NFKB2, WDR45, MCRIP1, CENPX, FHOD1, MYDGF, AMDHD2, UQCR10, ETV5, GPR3, CATSPER1, CCDC85B, KRT18,
ETNK2, MAPK12, PSMB3, MFGE8, MRPS34, FBXL15, NHP2, DRC4, P4HB, MCM5, IDH3G, C3, PSMG3, RPP21, GET3, EEF1AKMT4, TTLL12, RELB, RPL18, SNRPD2, CD44, IFI27L2, LSM7, PKMYT1, MRPL23,
SPANXN5, FIS1, PES1, OSBP2, RPS9, ZNHIT1, SLC25A22, MAP2K3, ISG20, CORO7-PAM16, MBOAT7, BEX2, NFKBIE, DMAC1, GDPD5, GRAMD1B, B3GAT3, ID1, PLK3, LTBR, TRAP1, AVPI1

Decreased expression (257):
TMSB4X, TPM1, S100A10, CLPTM1L, GSTM4, PDLIM1, KRT17, SPARC, SSC4D, CRYAB, EDN2, MDK, GSN, COL1A1, MAGED1, MARCKSL1, CLU, RNF187, TAGLN, KRT80, TIMP3, APLP1, RAB11FIP4, FHL2, CPA4,
ACKR3, GLS2, METRNL, KRT75, CALB2, CXCL14, TADA3, PFDN1, GNAS, HNRNPC, RAB32, TNNT2, REXO2, FOXS1, CNN3, GP6, PCLO, TMEM37, GADD45B, FTH1, SDC2, SNAPC1, LMCD1, ADGRG1, TMEM98,
FTL, ERG28, PKIB, RPS27L, GLIPR2, HSPB1, FSCN1, AP1M2, SMIM29, C12orf75, FSTL1, ARL4C, LGALSL, JUP, STMN1, MORF4L1, OLFML3, TUBB2A, LOXL1, NIPSNAP1, TPT1, PARD6G, TUFT1, SOX4, EID1,
SSH3, UBL4A, EVL, LOXL4, EEF1A1, PLEKHG3, SUMO2, NPPB, RHOB, RTL8C, CRABP2, ERH, HMGB2, ADD3, HDAC2, WNT11, FKBP9, SERPINE1, EDIL3, TNNI3, HCFC1R1, AKIP1, ANXA2, RTF2, ANKRD2,
RAB15, YWHAQ, CXXC5, MMP24, UBE2F, EIF1, FAM149B1, MN1, SARAF, TUBB2B, GTF2A2, PGM1, RAB7B, TK1, EPB41L4B, TYMS, TTYH3, TENT5B, SNRPN, RHOBTB3, NDN, JUND, FNBP1, SCX, FTSJ1,
STAC, TRIM16, ZCRB1, UCP2, SLC12A7, TMEM183A, CASP7, HAPLN1, DHRS2, VRK2, ZNF33B, MAB21L4, RBMX2, ACTG1, AMPH, RBM26, FBXO25, CBX1, POTEF, GID8, CNN1, SYNGR3, GLIS2, MEX3C, RHOA,
RBMS3, TNNT1, PCLAF, ESYT1, TCP11L1, CLIC3, NXN, TRIM58, METAP1, CD70, MTHFD2, CBX2, YTHDF2, PDLIM2, PCGF3, ALOX5, ST13, GNAI1, SH3BP5, RIMS3, AHCYL1, CCDC3, PFKFB4, PEBP1, SENP6,
ZMIZ1, RAB6B, NEFL, TYW3, CRMP1, MYL9, NREP, GXYLT2, CDK4, PTP4A2, PXMP2, MFF, NMT2, MOB1A, MAGED4B, FBXO7, BTBD2, GTF3A, FOLR2, AJUBA, GGTLC2, HEBP2, BEST1, QKI, SLC25A20,
MCCC1, RNPS1, CLCF1, B4GALNT4, GPC4, SEMA6B, CENPVL3, LPCAT3, YWHAZ, RPAP3, PLEKHA1, CDK2AP1, L1CAM, HNRNPD, COL16A1, TMEM38A, HRCT1, SYNPO, ZNF71, CYB5A, TARDBP, SSRP1, SGO1, DR1, SLC2A3,
CSTB, DDB2, ARHGAP12, MOB3B, GPBP1L1, AUTS2, HR, PPA1, CBY1, CAVIN1, SYNC, KRT8, IGSF9, SMARCD3, RAP2A, CLDN4, AHNAK2, NAPG, CERS6, NCAPG, CCSAP, USP6NL, HNRNPF, LOC102724023, MUC3B,
TP53, ABCC3, STAU1, LIMS1, PSPH, ANKFY1, PHGDH

Link: https://pubchem.ncbi.nlm.nih.gov/compound/122272
